# Loop 6-Phosphogluoconate Dehydrogenase 6Pgd GSE152254 3

Organism: Homo sapiens
Source: Enrichr library RNAseq Automatic GEO Signatures Human
Set type: genes differentially expressed between conditions of a GEO RNA-seq study

Up-regulated or higher (250):
AL354822.1, PAN3, NIPAL1, PLD1, ABCG1, SLC44A1, ATP8A1, ATP1B1, MRTFB, AGO4, RP11-30L15.4, RFX3, RP11-597D13.7, NEDD9, SELENBP1, SMG1P4, BP-2189O9.2, GPR63, MARF1, MYLK, ZBTB43, LRRN1, CASTOR3P, ZNF462, ZDHHC11,
TRPS1, TLE1, GUSBP3, ASXL2, OCLN, NBPF9, RP1-130H16.18, SPTAN1, INKA2, AMIGO2, RP11-274B21.2, VAV3, TRIM45, SRGAP3, TIMP2, VWA2, RASSF5, PLA2G2A, ADGRV1, KMT2A, HEG1, SEMA6A, KDM6A, RP11-124L9.2, KIAA1217,
STC1, ATP2B1, JAKMIP1, CD200, PLXDC2, SLC2A11, DGKH, CHD6, KDM5B, CSMD1, EGLN3, STAG3L5P, SH3GL1P1, PIK3R3, PIK3IP1, IL1RN, IL4R, HBEGF, LHFPL2, SOX9, NCOA2, BTD, AJUBA, PTPRK, FMNL3,
TANC1, CDH26, PDZD2, TOX3, COLQ, USP54, CA12, CBLN2, ZSCAN30, C1QTNF6, TEAD2, GLI3, SPRING1, SLC20A2, ENC1, RTN4RL1, CRTC3, SOX4, ANKRD16, NWD1, LRRC31, ST3GAL1, MYB, COLEC12, ROR2,
PARVG, RNF43, ANTXR1, DUSP5, SLITRK3, PBX1, CDK8, AMOTL1, SVIL, NOL4L, CDKL5, MEX3A, PGR, IRF1, TLL1, GRB10, FAM228B, CCN3, ARHGEF2, BX004987.1, GUSBP1, KCNU1, SYNE2, BMF, SERINC3,
SGPL1, RP11-1023L17.1, NCOA3, SSBP2, TRAF3IP2, TULP4, ABCA1, CDH3, COL5A2, SI, SCARA3, ACP3, TRIM66, TNFSF15, TNFRSF21, CNGA1, MAST4, SDC4, RERE, LINC00680, PCSK5, AP000769.1, ITPR1, MYO1F, TUBA1A,
RNF217, FBXL7, FAM184B, DNAAF9, ZBED3, ARHGAP32, SYTL2, DAPK2, HOXC13, SLC6A16, MYRIP, TSC1, COBL, CICP27, UBE2Q2P1, DIPK2B, KMT2C, WNK3, MACF1, CH17-472G23.4, CRACD, GRIK1, SLC7A5, ABCC5, ASAP2,
ACKR3, ABTB2, GOLGA8A, TP53INP1, PHC1, CTD-3138B18.4, DSP, PRKCA, ZKSCAN1, RP11-848G14.5, DENND2B, ERBIN, ATXN1, FOXN3, GCG, GALNT18, HMGCS2, YAP1, KRT80, CCDC83, ATP11A, DUSP16, NAIP, GOLGA6L9, NFAT5,
SLFN5, AFF1, NAV1, ABHD18, SUSD6, AP000347.2, C1QTNF3, PCED1B, MANBA, OPRK1, GALNT10, CLU, MAN1A1, SORBS1, SRCIN1, KALRN, IRF6, GUSBP2, MID1, SALL4, PCDH11Y, CFAP44, SPTLC3, PTPRB, SNX18P12,
MYT1, NATD1, WDFY3, TNRC6B, EFHC2, LRATD1, CD37, PLA2G2F, RP11-723O4.6, ZC3H12A, WNT5A, CHD2, RALGPS1, CCDC93, MYH10, KCNS3, ADAMTSL3, PHF12, PRSS23, ATXN7L1, RELN, C16orf89, HOXC9, ABCG2, DIP2B

Down-regulated or lower (250):
GSTO1, FAR2P1, MYO1B, FAM174B, SMCO4, ANKH, NTNG1, TMT1A, KLF15, EBP, PCNX2, AFF3, ADH1C, PDE9A, KLK4, STYXL2, NT5DC3, RAB32, ZBTB10, HERC3, FAM110B, PNMA1, DBI, DUSP4, LPAR3,
GREB1, PRAG1, DHCR24, ELOVL7, TUBA3D, ZNF812P, FYRD1, MBOAT2, NKX3-1, PRR15L, TRGC1, EXTL2, AADAT, KLK2, KCND2, TRIM49D2, TM2D2, BICD2, ORC5, GLUD1, GADD45B, ABC14-864958H18.2, BBS4, BTG1, AZGP1,
FDFT1, NDRG1, ENDOD1, ZBTB16, SEC11C, MAOA, SLC25A33, DUXAP9, HSPA5, USP43, ARHGEF26, FBXO38, PLPP5, PIGH, CMC2, SLBP, GLIPR2, RAB6C-AS1, ZNF697, C1orf116, TRIM49D1, PDIA5, GNMT, RARB, PAK1IP1,
SLC25A37, PPFIBP2, KRT19, HMGCR, RBM24, FAM231D, TNS3, RER1, IQGAP2, AKAP12, THBS1, TTC5, MALT1, KCNN2, CENPN, KCNMA1, MPHOSPH9, EFCAB12, MYH15, RP11-61N20.3, ACSL3, DLX1, MED30, ADAM7, CEBPD,
KLK3, PTGR1, SORD, RNF41, DIPK2A, PLPP6, REPS2, MAFB, WWTR1, CLGN, TENM1, TMTC2, RAB3B, ACAT2, CFAP20, ARHGAP6, TRPM8, GRIN3A, ELOVL5, PLK2, PEX10, NPPC, TRGC2, ABHD2, HEBP2,
CDC42EP3, DEGS1, CRELD2, PLPP1, KRT14, STK39, TRIM36, OTULINL, PDIA4, NANS, KLKP1, TMEM121B, DSC1, TBC1D1, ADPGK, LAMA1, FKBP5, CYP2U1, CA5BP1, ZNF622, IRS2, TMEFF2, L3MBTL3, CALU, RASSF3,
TWIST1, GNB4, ASRGL1, PLA2G5, NFKBIA, POLE4, ABCC4, TBX15, TM4SF1, TMCC3, BMPR1B, CYTH1, RAB27A, AC027612.6, PPFIBP1, PRIM2, OACYLP, PITHD1, IGF1R, PLA1A, SARAF, KLF5, TMEM79, ACE2, HPGD,
RAB5IF, ARL2BP, SIPA1L2, LCP1, CRLS1, EPDR1, ERVK3-1, FEN1, SLC2A12, MAF, HES6, FECH, CDCA4, PPIB, POLR1F, TAOK3, H2AZ1, SLC38A4, SLC45A3, GPR158, DDIAS, CHRNA2, INPP4B, OTULIN, CTD-2207O23.12,
KLK15, TEX2, ZNF385B, ALDH1A3, GLRX2, NAAA, TMPRSS2, CYB5A, HOMER2, AZGP1P1, CNGB3, NTAQ1, MTMR9, PPP4R1L, RHOU, RP11-326A19.5, TNFAIP8, ADRB2, ELL2, DPP4, ST6GALNAC1, TIGD6, F5, EFNA5, F2RL1,
NVL, PKP1, TNFRSF19, NNMT, SLC16A6, PMEPA1, MPC2, C19orf48P, SNAI2, UAP1, CROT, CPEB3, C1orf21, LAT2, PIK3AP1, MANF, SRPRB, CYP11A1, ARG2, SPOCK1, MCCC2, PPIC, IL10RB, NXPE3, CCDC141

Study: GSE152254
